Organism: Homo sapiens
Source: Harmonizome dataset Carcinogenome Chemical Perturbation Carcinogenicity Signatures
Set type: small molecule perturbation
Association: gene-small molecule perturbation associations by differential expression of gene following small molecule perturbation
Measurement: gene expression by L1000 assay

Increased expression (13):
MEF2C, ADRB2, ACAA1, CCDC92, WIF1, SRC, VAV3, PDIA5, FXYD5, AGR2, IARS2, STK10, NR1D2

Decreased expression (19):
DNAJA3, GDF15, MTERF3, PTK2, BASP1, FAIM, PIK3C2B, PAM16, CANT1, AHSP, ADGRB1, BARX1, E4F1, ADGRG3, CIAPIN1, ALAS2, METTL22, PGLYRP1, MGRN1

Gene set: CRCGN015_MCF10A.WT.HP_24H:N10
tetranitromethane 101.3 um perturbation at 24 h in MCF10A.WT.HP (Carcinogenome)
